BRD-A74983348_(1S)-1-hydroxy-1,10a,12a-trimethyl-8-oxo-1,2,3,4,4a,4b,5,6,8,9,10,10a,10b,11,12,12a-hexadecahydrochrysen-2-yl acetate HZ-8_HA1E_24.0_h_10.0_um
Homo sapiens, Harmonizome dataset LINCS L1000 CMAP Signatures of Differentially Expressed Genes for Small Molecules

Set type: small molecule perturbation
Association: gene-small molecule associations by differential expression of gene following small molecule perturbation
Measurement: gene expression by L1000 assay

Increased expression (38):
- AHR (aryl hydrocarbon receptor)
- AREG (amphiregulin)
- BCL3 (BCL3 transcription coactivator)
- BCL6 (BCL6 transcription repressor)
- CCNA1 (cyclin A1)
- CD14 (CD14 molecule)
- CD163 (CD163 molecule)
- CEBPD (CCAAT enhancer binding protein delta)
- CHI3L1 (chitinase 3 like 1)
- CRABP2 (cellular retinoic acid binding protein 2)
- DKK1 (dickkopf Wnt signaling pathway inhibitor 1)
- DPYD (dihydropyrimidine dehydrogenase)
- DPYSL3 (dihydropyrimidinase like 3)
- GAS1 (growth arrest specific 1)
- GNAS (GNAS complex locus)
- HPSE (heparanase)
- IGFBP1 (insulin like growth factor binding protein 1)
- IRS1 (insulin receptor substrate 1)
- KCTD12 (potassium channel tetramerization domain containing 12)
- KLF10 (KLF transcription factor 10)
- LGALS3 (galectin 3)
- NFKBIE (NFKB inhibitor epsilon)
- NT5DC2 (5'-nucleotidase domain containing 2)
- PDLIM5 (PDZ and LIM domain 5)
- PEG3 (paternally expressed 3)
- PFN2 (profilin 2)
- PROM1 (prominin 1)
- PTX3 (pentraxin 3)
- RGS16 (regulator of G protein signaling 16)
- S100A11 (S100 calcium binding protein A11)
- SCYL3 (SCY1 like pseudokinase 3)
- SELL (selectin L)
- SORL1 (sortilin related receptor 1)
- SPON2 (spondin 2)
- TSPAN5 (tetraspanin 5)
- TSPYL5 (TSPY like 5)
- TXNIP (thioredoxin interacting protein)
- VTCN1 (V-set domain containing T cell activation inhibitor 1)

Decreased expression (33):
1060P11.3, ACKR3, ASAP2, BMP2, CA1, CA2, CCND2, CD24, CDS2, CLC, CRLF1, DHCR24, FGFR3, FZD5, GATA3, HBD, IL32, JAG1, KCNK3, KIZ, LMO3, LRP4, MAST4, MYH11, NOP56,
OLFM4, PANK2, PTPRN2, RET, SLC35F2, SLC4A4, TSPAN1, VOPP1
